# CPC006 WSUDLCL2 6H-ingenol 3, 20-dibenzoate-10.0

Organism: Homo sapiens
Source: Enrichr library LINCS L1000 Chem Pert
Set type: genes differentially expressed after treatment with a drug or compound
Resource: https://clue.io/

Up-regulated or higher (40):
ADAMTS7, ADRA1A, AGL, ARHGAP33, ARHGAP35, ATP6AP2, AURKA, BCLAF1, CALU, CAV1, CCR9, CD44, CDKN2A, CHMP1B, CLDN18, CLEC16A, CPNE6, CTSS, CTSZ, CYP17A1, DNMT1, EHMT1, EN1, EPHA3, G3BP1,
GORASP2, IL16, JPT2, KRIT1, LAP3, MPP3, NOSIP, OAT, PLXNB2, PMS2P5, PTMA, RNPS1, SUB1, SYTL2, TRAP1

Down-regulated or lower (64):
ABHD5 ADGRE5 ANK2 ASAP3 ASS1 ATP2A3 ATP2B2 ATP2C1 BMP1 CCDC144A CCDC91 CNNM3 CNOT3 CNOT6 CNOT8 CPNE3 CREBBP CRIPT CRK CTTN DBI DMWD DNAH9 DPF2 EAF2
EFCAB14 EIF2B3 ERLIN1 FCAR FPGS GABBR2 GAR1 GATA3 GH1 GNG5 GPAA1 HCG4B HGS HLA-DRA IDS IFI44L IGFBP1 IGFBP2 KDSR KLHL22 LDB3 LGALS8 LHX2 NCK2 NQO2
NUP153 PAFAH1B3 PLS1 PLSCR1 PPP1R13L PSMG1 PYGL RADX RPL39L SYT1 SYT11 TJP1 TRAM2 VEGFA
